Gene list: Temafloxacin-1000 mg/kg in CMC-Rat-Liver-3d
Species: Rattus norvegicus
Database: Enrichr library DrugMatrix
Set type: genes differentially expressed in rat or human cells and tissues after a compound
Resource: https://ntp.niehs.nih.gov/drugmatrix/

Up-regulated or higher (299):
Phb2, Fem1b, Psmg1, Vps25, Chkb, Copz1, Ebp, Tfrc, HIAT1, Chka, Eif4g2, Fbxo9, Commd10, Cyp2e1, RGD1561181, Hpn, Cyp2a2, Gck, Hadhb, Pkdcc, Per1, Ppp1cb, Hao2, Msmo1, Dnase1l3,
Stmp1, Dynll1, Fads1, Stbd1, Rbis, Gstt3, Tmed7, Apoc1, A2m, Acsl3, Nqo1, Rbm39, Decr1, Rpl10, Rps6, Anpep, Ces1c, Ddc, Apcs, Ctss, Rbp1, Arl8b, Hmgcr, Rraga, Cyp51,
Gpbp1, Vmp1, Timm23, Reln, Pemt, Lss, Inpp5d, Nsun2, Swi5, Itga7, Dpp4, Cyp4f6, Mgat1, Acta2, Acsl4, Clk4, Oxa1l, Degs1, Pnp, Cox5a, Zfp36, Ssx2ip, Alb, Bmal1, Apoa1,
Slc6a13, Cdh1, Nptxr, Tpst2, Scarb1, Gsta2, Ppp1r3c, Depp1, Cdc42, Pck1, Sub1, Cisd1, Csad, RT1-Da, Hmgcs1, Ei24, Pitpnb, Rheb, SULT1C1, Itih4, G3bp2, Ehhadh, Azgp1, Apoa2, Apoe,
Psmc1, Stradb, Mif, Ufsp2, Nr1h3, Enc1, Cyp3a23-3a1, Lypla2, Rack1, Tpt1, Klkb1, Hp, Snw1, Rps8, Glod5, Ube2f, Ivns1abp, Pmvk, Nsdhl, G6pc1, Adamtsl4, Polg2, Prdx1, Pdia5, Nlgn2,
Pcbp1, Dhrs3, Me1, Fdft1, Gk, Sparc, Rpl39, Ssr2, Ndufa5, Secisbp2l, Psmb3, Cyb5a, Akr1d1, Serpina3c, Cyp2f4, Plbd2, Atp5mc2, Cd14, Ola1, Tmed9, Atp6ap2, Rpl6, Psmd2, Akr1a1, Rad23b,
Ppm1a, Jagn1, Fmo1, Tm4sf4, Cyp7a1, C1qbp, Sptbn1, Sumo3, Pon1, Litaf, Acss2, Tent2, Ip6k2, Cops4, Ibsp, Atp5mc3, Vdac2, Arf4, Npm1, Hadh, Rpl12, Pgam1, Qprt, Gjb1, Slc2a2,
Slc40a1, Prodh2, Srsf5, Tsku, Eif5, Mvk, Abcb11, Ca3, Mrpl17, Acox1, Gstm1, Sorbs2, Rab11a, Spp2, Slc16a1, Snx3, Copa, Usp3, Cltc, Tgm2, Masp2, C1qc, Slc10a1, Nrep, C9h2orf69,
Echdc1, Nfe2l2, Nop9, Trappc13, Sc5d, Mfsd2a, Tmem14c, RGD1565157, Pah, Cpt1a, Emc10, Rps11, Atp5po, Crot, Tmem97, Pmm2, Tmed10, Ubqln1, Serpina11, Tcp1, Abcc2, Cyp3a18, Abcc6, Dio1, Nploc4,
Nr1h4, Slc25a3, Ndufa3, Mrps5, Clpx, C4bpb, Slc27a2, Avpr1a, Hacd2, Tubb4b, Herpud1, Hprt1, Haao, Nedd4, Furin, Serpind1, Cfl1, Snrnp25, Uso1, Alad, Fabp7, Rps15, Cyp2c22, Zfp354a, Cd63,
Fth1, Ugdh, Cfi, Pgk1, LOC498277, Slco2b1, Masp1, Rpl10a, Acaa2, Nucks1, Cycs, Eef2, Cope, Snx5, Npc2, Pnrc1, Slc22a7, Slco1a1, Ndel1, Rnase4, Adamts1, Slc38a2, Tob2, UGT1A6, Nudt4,
Fermt2, Osbpl9, Snrpel1, Ephx1, Idi1, Mal2, Ephx2, Pdia3, Tmem176a, Cept1, Urah, Tmem254, Lage3, Dhrs1, Dus1l, Cpn1, Marchf6, Ap2m1, Atp1b1, Pdlim1, Kat2b, Fbxo7, Tst, Bzw1

Down-regulated or lower (301):
Maob, Auh, Mat1a, Grn, Srd5a1, Pgrmc1, F5, Serpina3n, Bckdhb, Pabir1, G0s2, Stmn1, Os9, Timm10, Ndufb8, P4hb, Grpel1, Clta, Canx, Smim14, Id3, Stat2, Comt, Hsd17b6, Pfkfb1,
Cpq, Ugt2b15, Sigmar1, Zfp36l1, Mtdh, Mrfap1, HIST1H4B, Adtrp, Rdh16, Stap2, Osgin1, Prelid1, Stac3, Ldhd, Atp5f1c, Atf3, Rarres2, Psma2, Gcgr, Ca5a, Igfbp3, Papss2, Tbca, Thnsl2, Atp5f1d,
Lamp1, Atp5mf, Otc, Lamtor2, Akap4, Dgat2, Spc24, Atp5pb, Retsat, Cox7a2l, Mrpl14, Churc1, Magt1, Sar1b, Ccs, Myh9, Tacr1, C1s, Manf, Amacr, Cyp1a2, Csrp1, Cmbl, Gbe1, Gsta3,
Khk, Bkgd, Enpp1, Ybx1, Hibadh, C5l1, Pcca, Anp32a, Lrpprc, Ndufv2, Baat, Slc22a1, Ccl6, Cyp2c6, Pxmp2, Perp, Inmt, RGD1564906, Gchfr, Gnb1, Aspg, Upb1, R3hdm2, Tmem150a, Alas2,
Kmt2b, Echdc2, Ergic1, Ttn, Sqor, Gabarap, Ahcy, Tars1, Clp1, Selenoh, Rps19, Gls2, Ltn1, Sert1, Sds, Lypla1, Apoa5, Tmt1a, Hspa8, Kmo, Psma4, Pfdn5, Gamt, Exosc5, Mgmt,
Tmbim6, Sdhb, Adh1c, Ddx6, Mpp1, Cpb2, Hcfc1r1, Rnls, Vdac3, Acat1, LOC120101643, Creg1, Mbl1, Ftcd, Vegfa, C3, Isca2, Uqcrh, Chpt1, Plin3, Pon2, Rps17, Ugp2, Orm1, Trappc6a,
Phlda3, Mrps23, Fgb, Prdx4, Taldo1, Sdf4, Pecr, Arf5, Mgst1, Psme1, Reep6, Rida, Oas1k, Lman1, Slc38a4, Src, Txn1, Aadat, Cth, Mpst, Rnaset2, As3mt, Ndufs2, Selenop, C13h1orf115,
Mpnd, Dhtkd1, Pccb, Adhfe1, Inhbe, Cideb, Hspa5, Scp2, Dpys, Ndufa10l1, Ssna1, Aifm1, Nit2, Slc25a10, LOC685548, HSD3B, Acly, Tspan31, Ttc13, Acadl, Map2k5, Ldhal1, Lipc, Nme2, Selenow,
Pdk4, Tp53i13, Dcxr, Hacl1, Asgr1, Fmo3, Fabp1, Cavin3, Slc25a25, Prodh1, Acox2, Nnt, Gnmt, Ethe1, Mgat4b, Enpep, Sult2a1, Icam1, Tmem256, C9, Havcr1, Vps51, Mtarc2, Ifngr1, Naxd,
Cdo1, St3gal6, Cyp2c11, Glul, Lias, Atp5mc1, Cxxc5, Tmpo, Rps3a, Xylb, Tmem205, Cdc50a, Etfb, Gc, Ybx3, Park7, Mpc1, Bsg, Mxd4, Serpina3m, Lcat, Sult1a1, Slc46a1, Cxcl12, Crym,
Ndufb5, Cd302, Rpl32, Mcee, Adora3, Cops9, Cd1d1, Abat, Rpl35a, Popdc2, Sod1, Ccdc126, Psmb9, Sephs2, Trak1, Fetub, Kdelr2, Dnajc3, Araf, Slc25a30, Hrg, Serp1, Selenof, Zfp36l2, Cdk1,
Ppa1, Cox7b, Serping1, Oaf, Iah1, LOC679725, Cyp3a9, Fasn, Atp5f1a, Enpp3, Vtn, Hikeshi, Acadm, Txndc15, Ndfip1, Prph, Amfr, Adi1, Ccl22, Akr1c14, Selenbp1, P2ry2, Dmgdh, Aox1, Hsd17b10,
Slc19a2
